Organism: Homo sapiens
Source: Enrichr library LINCS L1000 Chem Pert
Set type: genes differentially expressed after treatment with a drug or compound
Resource: https://clue.io/

Up-regulated or higher (73):
ACKR4, ACO2, ADSL, ALG12, AP1S1, APOBEC3A, APOE, ASMT, ATN1, ATP2B1, ATP6V0C, ATXN1, BET1, CA4, CAPN10, CASP6, CAV2, CCNA2, CD4, CDH2, CEP68, CLCC1, CLU, COMMD4, CRB1,
CTAGE11P, CTRB2, DHX9, DNAAF11, DNAH3, DPF2, DST, EI24, EIF1AX, ENPEP, ENTREP3, ETV2, GCAT, GRIK1, HCCS, HDAC6, ICAM2, ID4, INTS3, IPO9, ITPR1, JAG2, L1CAM, LEPR, MAPRE3,
MARS1, MTMR7, NCK1, NPRL3, PDLIM4, PGGHG, PKP3, PLPBP, POP4, PPP2R3C, RECK, RELB, RSU1, SMARCA4, SOS2, TAF4, TAF6, TALDO1, TP53, VAMP2, WASHC4, ZWILCH, ZWINT

Down-regulated or lower (80):
ACTB ADAM5 ADRB2 ALOX12 AMH ANXA5 AP1M2 APC2 APMAP ARRB2 ASB1 ASF1A ASPH ATP5MJ BIRC3 C19orf53 C2CD2 CALR CCDC88A CCND2 CCPG1 CD47 CD86 CDC14B CDC16
CDKL5 CES3 CHD9 CIAO3 CNTLN COA1 COASY CSF2RA DAXX DEGS1 DNAJC4 DNPH1 DUSP3 EIF3H EIF4EBP1 ELAVL4 ERAL1 ESRRA ESS2 FERMT2 FGFR2 FLJ42627 FOLH1 FRAT2 GABRG2
GFI1B GPX7 GRN GTF2H4 GTF2H5 GTPBP4 GTSE1 GUCA2B GUCY1A2 GUCY1B1 HCG4 HMGCS1 HROB ICMT IKBKE JMJD6 LAGE3 LSR MYL9 OXCT1 PSME2 RBM15B RPN1 SH3BP5 TERF2IP
TIMM17B TOR1A UBE3B ZC2HC1C ZNF79

Set: CPC009 PC3 24H-wortmannin-10.0
